# GSE125782 0 V 1 GLUTAMINE MOUSE

Organism: Mus musculus
Source: Enrichr library RummaGEO DrugPerturbations 2025
Set type: genes differentially expressed after treatment with a drug or compound
Resource: https://rummageo.com/

Up-regulated or higher (1259):
2900026A02Rik Aars2 Abca2 Abca7 Abcc5 Abcd4 Abcg2 Abhd12 Abhd2 Abi2 Ablim1 Abr Abracl Acaa2 Acacb Acadl Acads Aco2 Acot7 Acot9 Acox3 Acsf2 Acta2 Actn1 Actn4
Actr1a Actr2 Adamts10 Adck1 Adcyap1r1 Add3 Adgre5 Adgrg2 Adgrl3 Adissp Ado Aebp1 Afdn Agfg2 Agpat2 Agrn Ahnak Ahnak2 Aif1l Ak1 Ak3 Akap12 Akap13 Aldh16a1 Aldh1a2
Aldh2 Aldh7a1 Aldh9a1 Aldoa Als2cl Amdhd2 Amotl2 Anapc1 Anapc2 Anapc5 Ank3 Ankhd1 Ankrd12 Ankrd13a Ankrd16 Ankrd50 Anln Ano1 Anpep Anxa1 Anxa3 Anxa5 Anxa6 Ap1s2 Ap2a1
Ap2b1 Apaf1 Apcdd1 Apip Aplf Apob Aqr Arfgef2 Arhgap1 Arhgap11a Arhgap12 Arhgap19 Arhgap23 Arhgap42 Arhgap45 Arhgdib Arhgef17 Arhgef25 Arhgef40 Arhgef5 Arid5b Arl6ip1 Arrb1 Arsa Arsb
Asap1 Asic1 Asl Asphd2 Aspm Asxl1 Atf7ip Atn1 Atp1b1 Atp2b4 Atp5f1a Atp5f1b Atp5f1c Atp6v0e2 Atp6v1f Atrn Atxn2 Aurka Aurkb Auts2 Axl B3glct B4galt5 Bag3 Bahd1
Baiap2l1 Barx1 Basp1 Bcl2 Bcl2l1 Bcl9l Bdh2 Bex3 Bex4 Bgn Bicc1 Blcap Bltp2 Blvra Bmal2 Bmp1 Bmp4 Bmper Bptf Brca1 Brd8 Bub1 Bub1b Cacnb3 Calm1
Calu Camk1 Camk2g Capn2 Caprin1 Card10 Castor2 Cav1 Cavin1 Cbarp Cbfa2t2 Cbx5 Cbx6 Ccdc136 Ccdc15 Ccdc22 Ccdc34 Ccdc6 Ccdc82 Ccdc9b Cchcr1 Ccn1 Ccn2 Ccna2 Ccnb1
Ccnb2 Ccnd1 Ccnf Cct2 Cct5 Cd109 Cd151 Cd63 Cd81 Cd93 Cd99l2 Cdan1 Cdc25b Cdc37 Cdc42bpb Cdc42bpg Cdc7 Cdca3 Cdh2 Cdh3 Cdin1 Cdk18 Cdk2 Cdkn2b Cdkn2d
Cdon Cds2 Celsr1 Cenpa Cenpb Cenpe Cenpf Cep128 Cep164 Cep250 Cep290 Cep89 Cetn2 Cgnl1 Chchd3 Chd3 Chd4 Chd6 Chml Chp1 Chpf2 Chrd Chtf18 Ciao1 Cirbp
Ckap2l Ckap4 Ckap5 Clcf1 Clcn4 Clcn5 Clcn7 Clic1 Clip3 Cltc Cndp2 Cnn2 Cnot12 Cntrob Cobll1 Cog1 Col11a1 Col3a1 Col4a1 Col4a2 Col4a5 Col5a1 Col5a3 Col6a1 Col6a2
Col7a1 Colec12 Copz2 Coro1b Coro1c Coro2b Cpa6 Cpe Cpne2 Cpt1a Cpt1c Crat Creb3l1 Creg1 Creld1 Crim1 Crmp1 Crot Crybg1 Cs Cse1l Cstb Cstpp1 Ctc1 Ctdspl
Ctnna1 Ctnnal1 Ctnnb1 Ctnnbl1 Ctnnd1 Ctr9 Ctsa Ctsb Ctsd Cttn Ctxn1 Cubn Cuedc2 Cul7 Cux1 Cxadr Cxcl12 Cyb5a Cyfip1 Cyp1b1 Cystm1 D5Ertd579e Daam2 Dag1 Dbi
Dbn1 Dchs2 Ddah2 Ddr1 Ddx11 Dennd2a Depdc7 Deptor Dgkq Dgkz Dhcr24 Cit Dhx34 Diaph1 Dip2a Dixdc1 Dlg4 Dlg5 Dlgap4 Dlgap5 Dlk1 Dnaaf5 Dnaaf9 Dnajc1 Dnajc12
Dnajc5 Dnal1 Dnmbp Dnmt1 Dock1 Dpp3 Dpp7 Dpysl3 Dsel Dstn Dtx3 Dtx3l Dusp18 Dusp4 Dync1h1 Dync1i2 Dzip1 Ebp Ech1 Ect2 Edem2 Eef1a1 Eeig1 Efcab8 Efemp1
Efna2 Efna5 Egfr Ehd2 Ehd4 Ehmt2 Eif2ak2 Eif2ak4 Eif3b Eif3k Eif3l Eif3m Elmo2 Eml6 Emp1 Enah Enc1 Eno3 Enpp5 Entrep1 Entrep3 Epb41l2 Epb41l3 Epb41l4a Epha4
Epha7 Ephb3 Eps8 Erbb2 Erbb4 Ercc6l Ergic3 Etv4 Evc Exoc1 Ext2 Eya4 Ezr F11r F2r F2rl1 Fads2 Fam107b Fam110a Fam114a1 Fam168a Fam171a1 Fam98b Fancb Fanci
Farp1 Fat1 Fat4 Fbh1 Fblim1 Fbln5 Fbxo21 Fbxw5 Fchsd1 Fech Fgd3 Fgf2 Fgfr1 Fgfr2 Fig4 Fignl1 Fkbp14 Fkbp5 Flii Flnb Flnc Flot1 Flot2 Flrt3 Flt1
Flywch1 Fmn1 Fndc4 Folr1 Foxg1 Foxm1 Foxp4 Frmd4a Frmd4b Frrs1 Fryl FTL Fuca2 Fundc2 Fxyd1 Fzd1 Fzd2 Fzr1 Gaa Gabarap Gabbr1 Galk2 Galnt1 Galnt17 Gamt
Garin1b Garnl3 Gas7 Gask1b Gba1 Gcc2 Gdf6 Gemin8 Ghrl Git2 Gjb3 Gla Glb1 Gm2a Gnai2 Gnas Gnb2 Gnpda1 Gnptab Gns Golga2 Golgb1 Gpc4 Gpc6 Gpd1l
Gpd2 Gpkow Grb14 Grem1 Grn Gsn Gtf3c1 Gusb Gzf1 Hand2 Havcr2 Hcfc1r1 Ppox Hdac6 Hdac7 Hdgfl2 Heatr5b Heg1 Hexim1 Hip1 Hjurp Hmg20b Hmga2 Hmgb1 Hmmr
Cpd Hs3st1 Hs6st2 Hsd17b10 Hsd3b7 Hsp90aa1 Hspa9 Hspb8 Hsph1 Hunk Hycc1 Dap Ica1 Id1 Ide Idh1 Idh2 Idh3b Ifit2 Ift56 Igbp1 Igf2 Igfbp3 Igfbp6 Igfbp7
Igsf9 Ikbip Ikbkg Ildr2 Ilk Immt Impact Inf2 Intu Ipo9 Iqce Iqgap1 Iqgap3 Iqsec2 Irak2 Irf2bpl Irs1 Irs2 Isg20 Isyna1 Itga3 Itgav Itgb3 Itgb8 Itpr3
Itprid2 Itpripl1 Ivd Jade2 Jdp2 Jup Kank2 Kbtbd4 Kcnab1 Kcnh2 Elk3 Kdm3b Khsrp KIAA1217 Kif11 Kif1c Kif20a Mpp1 Kif20b Kif21a Kif22 Kif2c Kif3b Kif5c Kifap3 Klhl22
Klhl3 Kmt2e Knl1 Knstrn Kpnb1 Kptn Krabd3 Krt18 Krt8 Lama5 Lamc1 Lasp1 Ldhb Ldlr Lfng Lgals1 Lgmn Lgr4 Lifr Lima1 Limch1 Limd2 Limk2 Lipa Lmna
Lmnb1 Lmo7 Lonp1 Lpcat3 Lpin2 Lpl Lrp1 Lrp4 Lrrc45 Lrrc59 Lrrc8c Lrwd1 Lsm11 Lsp1 Ltbp1 Ltbp3 Lxn Ly6e Lyst Lzts3 Macc1 Maged1 Maged2 Magi3 Maml3
Man1c1 Man2a1 Man2b2 Manba Maoa Map1a Map3k12 Map4k2 Mapk8ip1 Mapkbp1 Mapre1 Mapre2 Marcks Mars1 Masp1 Mastl Matcap1 Matn2 Mboat7 Mcam Mccc1 Mcts2 Mcu Mdh1 Mdh2
Med12 Meis2 Mfge8 Mfsd1 Mgat3 Mgst3 Mical2 Micu2 Midn Mink1 Mip Mis18bp1 Mki67 Mlec Mlf2 Mlh3 Mmab Mmd Mmp11 Mn1 Mns1 Mocs1 Morf4l2 Mospd3 Mpg
Mprip Mrc2 Mroh1 Msh2 Msh6 Msln Msrb1 Msrb3 Msto1 Mtch1 Psap Mtcl1 Mtcl2 Mtmr4 Muc16 Mybbp1a Myh10 Myh9 Mylk Myo18a Myo1c Myo1e Myo1d Myo7a Myof Myrf Naa10
Nacc2 Naga Nagk Nap1l2 Nav2 Ncapd2 Ncoa3 Ncoa6 Ncoa7 Ndufa8 Ndufaf5 Ndufaf7 Ndufb10 Ndufs3 Ndufs8 Ndufv2 Nectin2 Nedd4l Nek2 Nelfcd Neo1 Neurl1a Nf1 Nfatc1 Nfkb2
Nherf1 Nherf2 Nhsl1 Nhsl3 Niban1 Niban2 Nipsnap2 Nkx2-3 Nlgn2 Nog Nol4l Npas4 Nphp1 Npnt Npr1 Npr3 Nptxr Nrp1 Nsdhl Nsmce1 Nsmf Nucb1 Nudt4 Nuf2 Numbl
Nup205 Nusap1 Nxf3 Nxn Obsl1 Ocrl Odf2 Ogdh Ogfr Olfm4 Olfml2b Oplah Os9 Osbpl7 Oxct1 Pacs1 Pacs2 Pafah1b3 Pakap Palld Panx1 Paox Parm1 Parp3 Parpbp
Parva Pbdc1 Pbx1 Pbx2 Pcdh7 Pcdhgc3 Pcna Pcolce Pcolce2 Pcyt2 Pde10a Pde3b Pde4d Pdgfc Pdia3 Pdlim2 Pdpn Pdzd4 Pea15a Peak1 Peg10 Pfkfb1 Pfkfb2 Pfkm Pfkp
Pfn1 Pgm1 Pgrmc1 Phc1 Phf20 Phka1 Phka2 Phldb2 Phlpp1 Phtf1 Pias3 Piezo2 Pif1 Pigt Pip4k2a Pip4k2c Pip5k1c Pir Pitpna Pitpnm1 Pkhd1l1 Pak1 Pkn3 Pknox2 Plat
Plb1 Plcb4 Plce1 Plcg1 Pld1 Plec Plekha6 Plekhb2 Plekhf1 Plekhg2 Plekhh2 Plin3 Plin4 Plk1 Plod3 Plp2 Plppr4 Pls3 Pltp Plxna2 Plxnd1 Pmpcb Pnkd Poc1a Podxl
Pofut1 Pold1 Pomt1 Postn Ppargc1a Ppia Ppp1r18 Ppp1r26 Ppp2r5d Ppp4r1 Prc1 Prdx4 Prepl Prickle3 Prkag2 Prkg2 Procr Prpf6 Prr11 Prr12 Prss23 Psd Psma7 Psmb6 Psmc3
Psmd1 Psmd13 Psme1 Ptgfrn Ptgis Ptgr2 Ptgs1 Ptk7 Ptms Ptpra Ptprn Pwwp3a Tns1 Pygb Qdpr Rab27b Rab32 Rab3il1 Rab3ip Rab7b Rabac1 Rabep1 Rabep2 Rabepk Racgap1
Rai14 Ralb Ralgapa2 Ralgapb Ralgds Ralgps2 Raly Rapgef1 Rasgef1b Rasl11a Rassf2 Rassf7 Rassf8 Rbm47 Rbpms Rcn1 Rcn3 Reep5 Rell1 Rflnb Rfx2 Rgs10 Rhob Rhou Rilpl1
Rnf10 Rnf128 Rnf14 Rnf145 Rnf24 Rnh1 Rpgr Rpl6 Rpl7a Rpn2 Rras2 Rrbp1 Rtel1 Rtf1 Rtkn2 Rufy1 Rufy2 Rundc1 S100a11 Sack1d Sall2 Samd14 Samhd1 Sapcd2 Sardh
Scrib Sdc1 Sec23b Sec61a2 Selenop Sema3a Sema3e Sema5a Sephs1 Septin11 Septin6 Septin8 Serinc5 Sertad4 Set Setbp1 Setx Sap130 Sfxn5 Sgk1 SGO2 Sgpl1 Sgsm2 Sh3bp5 Sh3glb2
Sh3pxd2b Sh3tc1 Shroom2 Shroom3 Shroom4 Siae Sipa1l2 Sirt2 Slamf9 Slc12a2 Slc12a6 Slc18a1 Slc25a10 Slc25a23 Slc25a3 Slc25a46 Slc27a1 Slc27a4 Slc39a13 Slc39a6 Slc43a3 Slc44a2 Slc4a3 Slc4a4 Slc52a3
Slc66a3 Slc8a1 Sltm Smarcc2 Smarce1 Smcr8 Smim14 Smtn Snap23 Snrnp200 Snx2 Socs5 Sorbs3 Sorcs1 Sorcs2 Sord Sort1 Sox11 Sox12 Spaca6 Spag5 Sparc Spc25 Spdl1 Specc1
Speg Spg11 Sphk1 Spns2 Spred3 Sptan1 Sptbn1 Src Srd5a3 Add1 Srgap1 Sri Srp72 Srrm2 Srrt Ssbp4 Ssh1 Ssh3 Sspn Ssrp1 St3gal1 St3gal4 St3gal5 St6galnac2 St6galnac6
Stam2 Stard7 Stard9 Stat2 Stat6 Steap2 Stip1 Stk17b Rp2 Stk4 Ston1 Stub1 Stx11 Stx2 Stxbp1 Stxbp2 Stxbp4 Stxbp5 Styk1 Suclg1 Sulf1 Sulf2 Sumf1 Sumo3 Svep1
Swi5 Syne2 Syngap1 Sytl2 Tacc3 Tagln Tagln2 Taldo1 Tanc1 Tapbp Tars3 Tbc1d1 Tbc1d13 Tbc1d16 Tbc1d9b Tbcb Tbrg1 Tcaf1 Tcf7l1 Tcim Tcp11l1 Tctn2 Tead1 Tead2 Tead3
Tecpr1 Tedc2 Tent5b Tes Tfpi Tgfb1 Tgfb1i1 Tgfb3 Tgfbr2 Thbs1 Thbs2 Thbs3 Thop1 Thsd7a Tiam2 Timp2 Tinagl1 Tk1 Tle2 Tle5 Tln1 Tm4sf1 Tmed4 Tmem107 Tmem108
Tmem119 Tmem120a Tmem127 Tmem131l Tmem178 Tmem43 Tmem62 Tmem63b Tmem9 Tmsb4x Tmx4 Tnc Tnfrsf10b Tnfrsf11a Tnfsf12 Tnrc18 Tnxb Tob1 Tom1l1 Tonsl Top2a Tpcn1 Tpi1 Tpm1 Tpm2
Tpp1 Tpx2 Trafd1 Trappc9 Trerf1 Trib1 Trim21 Trim25 Trim28 Trim3 Trim37 Trim44 Trip10 Troap Trp53bp1 Trpc4ap Trpm4 Trpm7 Trrap Tsc1 Tsc2 Tsc22d1 Tsc22d4 Ttc21b Ttc28
Ttc3 Ttc8 Ttl Ttpal Ttyh3 Tuba1a Tuba1b Tubb4b Tubb6 Tubgcp2 Tubgcp4 Tuft1 Tusc3 Txndc17 Tyro3 Uap1l1 Uba1 Ube2c Ube2e3 Ube2v1 Ubr1 Ubxn4 Uckl1 Ugdh Ugp2
Ulbp1 Unc5b Usp27x Usp8 Usp9x Utrn Vamp5 Vangl1 Vangl2 Vcl Vill Vmp1 Vps16 Vps18 Vps29 Vps35l Vps53 Wasf1 WASHC2C Washc5 Wbp2 Wdr1 Wdr19 Wdr35 Wdr62
Wdr7 Wdr81 Wnk1 Wnt10a Wnt7a Wsb2 Wwc1 Xrcc1 Rad51 Ypel2 Ywhab Ywhah Zbtb4 Zbtb46 Zc4h2 Zfhx4 Zfp185 Zfp318 Zfp354c Zfp365 Zfp41 Zfp462 Zfp512b Zfp57 Zfp704
Zfyve19 Zmym3 Zmynd8 ZNF449 Zscan21 Zwint

Down-regulated or lower (1665):
Msn, Xpo4, Mthfr, Hspa5, Srek1ip1, Abce1, Terf2, Prpf3, Ift46, Rnf40, Saraf, Hmgn1, Prmt3, Xab2, Arhgap28, Cdkn1a, Rraga, Sox21, Kdm6a, Zzz3, Brk1, Pogk, N4bp1, Gdap2, Ipo5,
Kdm7a, Supt16, Serpinf1, Pdcl3, Dut, Emilin1, Foxd1, Leo1, Exosc2, Scara5, Ets2, Bcl10, Exosc1, Pip5k1a, Nolc1, ZNF317, Rwdd3, Gramd4, Yrdc, pc, Nckap5, Ube2g2, Psip1, Taf2, Uqcc5,
Zfp740, Znhit6, Klf15, Psmb2, Cgas, Adat1, Txndc12, Plekhm3, Atg3, Tmem39a, Ktn1, Pnrc1, Rpl31, Inpp5b, Golga4, Capzb, Dus4l, Ubr5, Fam114a2, Zfp593, Bag1, Tti2, Lsm4, Tcea1, Pkm,
Nfyc, Dph2, Akr1b1, Pttg1ip, Ccl25, Mrps22, Gnl2, Zfp609, Dst, Vopp1, Nop9, Abcc1, Atp5if1, Gcnt1, Slc1a4, Ecm1, Ccn4, Isg20l2, Airim, Nr1d2, Ibtk, Dennd4a, Rnase4, Dis3, Ccdc117,
Szt2, Ackr3, Tsc22d3, Arid1a, Rpl18a, Gng5, Vhl, Ddx39b, Stx17, Ghitm, Pdhb, Ncdn, Huwe1, Otud7b, Gars1, Atic, Slc39a14, Tkt, Nifk, Rexo2, Csf1, Ndrg1, Drg1, Sqstm1, Marchf5, Pabpc4,
Vapa, Mmachc, Slco4a1, Lrig3, Tdrkh, Btbd9, Herpud1, Zmym6, Osmr, Epg5, Kat6a, Arap2, Kcnq5, Eprs1, Trim32, Faxc, Riok3, Sdhd, Lmbr1l, Zc3hav1, Rbm18, Zbtb8os, Tomm70a, Clk3, Bbc3,
Col6a3, Uhmk1, Cog3, Esd, Timp3, Wdr12, Srm, Aff1, Casp8ap2, Chchd4, Eif4g1, Gnpnat1, Avpi1, Rfx7, Map1b, Loxl4, Psat1, Gan, Usp1, Utp15, Arpc5l, Tmem59, Trappc11, Zbtb18, Xrcc6,
Ifrd2, Txnrd1, Hgf, Chi3l1, Smarca5, Aimp1, Srp68, Ube2d3, Slc16a1, Tra2b, Nrp2, Mapk6, Jmjd6, Eaf1, Rnf11, Ddx28, Stbd1, Ciapin1, Rbbp4, Glce, Arrdc2, Abhd13, Atp6v1g1, Crebzf, Arid5a,
Tsen15, Bnip2, Slc3a2, Rbm8a, Adipor2, Luzp1, Txlna, Ddx42, Smarcad1, Eef2, Ell2, Cul4a, Rnpc3, Rps6, Rbm19, Wdr74, Nip7, Prkd3, Pdlim4, Ldha, Oxsr1, Pithd1, Gadd45a, Smarca2, Lmo4,
Rusc2, Trit1, Kdm4a, Usp15, Elovl4, Brd7, Arhgef3, Dus2, Stmn1, Ripk2, Arpp19, Zbtb17, Arf1, Gdi2, Mycbp2, Daam1, Osbpl6, Xrcc4, Ppip5k2, Tmem154, Kpna6, Serp1, Lif, Erlin2, Ing2,
Xpot, Dhx29, Ephb2, Exoc3, Aldh18a1, Mettl3, Nrg1, Nfix, Stc2, Pde7a, Snrnp70, Nutf2, Vgll3, Med26, Rab8a, Lef1, Arhgap32, Cdh11, Ahctf1, Timcc, Samd4, Arfgef1, Mitf, Thumpd3, Alg2,
Dph5, Lamtor3, Ahcy, Skil, Ddx51, Fbxo42, Mbtps2, Kdm4c, B3galnt1, Noc3l, Nop16, Stau2, ZNF777, Ntn1, Tk2, Dennd5b, Card6, Rfc1, Slc19a1, Ppp1r15a, Hdlbp, Glul, Xdh, Wars1, Cdk6, Phf1,
Rpl7, Ncbp2, Rnf20, Dcun1d1, Macrod2, Pole3, Casp2, Sf1, Gsr, Selenoi, Ppm1a, Stard3nl, Wdr45b, Rnf213, Fam234b, Ddx46, Agk, Rrp1b, Sf3b3, Rpf1, Polb, Gtf2h5, Dnaaf10, Ctps1, Emx2,
Fam171b, Dnajc8, Psme3ip1, Paip2, Slc6a8, Lcn2, Sbno2, Sod2, Ddx49, Tnpo2, Cpsf4, Tnfrsf1b, Phldb1, Psme3, Slc7a6, Txndc11, Rbms3, Ogt, Cul3, Ubr3, Hivep1, Epb41, Jun, Akirin2, Ak4,
Rbis, Zcchc14, Nqo1, Piezo1, Crcp, Ccdc186, Nek9, Rnf19b, Mthfsd, Ehd1, Them4, Eml4, Etv6, Rfk, Ipo13, Dgcr8, Cdc42, Sir2l1, Josd1, Morc4, Bbx, Pals2, Cbr1, Paxbp1, Zfp367,
Gatc, Xpo7, Clasp2, Fem1a, Gpat3, Hivep2, Bap1, Haus6, Tet3, Plk2, Ubap1, Slc23a2, Smc2, Capg, Vps72, Tfe3, Parvb, Ufd1, Bag2, Szrd1, Avil, Nptn, Elovl1, Rps8, Atad5,
Kdm6b, Llph, Polr1a, Hsbp1, Cmtr2, Tmem268, Wdhd1, Micos10, Sinhcaf, Nup50, Trim46, Ero1a, Dync1li2, Riok2, Pbk, Atp13a1, Foxp1, Glt1d1, Maco1, Enpp2, Herc1, Vdac3, Gdnf, Poldip3, Rbm39,
Tiparp, Cops7a, Cops5, Usp16, Tlk2, Gphr, Ndufs4, Prim1, Csmd1, Btf3, Igf2r, St7l, Agap1, Rad52, Dyrk1a, Snai2, Faap20, Bfar, Srsf3, Arhgef7, Dek, SERF1B, Tnpo3, Zmpste24, Prkacb,
Smim13, Adamts1, Rpl13a, Ensa, Slc6a9, Stk40, Mrps27, Rnf130, Camk1d, Traf3, Rarg, Foxj3, Lyrm9, Mysm1, Txndc9, Timm29, Tnfrsf9, Cop1, Ecpas, Mif, Nasp, Ddi2, Topors, Rpsa, Nsmaf,
Nr2c2ap, Ndufaf4, Usp48, Pop5, Cacna1c, Strap, Msmo1, Ccl5, Abraxas1, Tcf19, Btf3l4, Tfdp1, Ddx10, Plekhm2, Ptpn3, IFI27L2, Map2k1, Map7d1, Nol6, Smim20, Klhdc4, Zfp346, Mtap, Ncln, Zfyve9,
Usp10, Agpat5, Esf1, Jmy, Fosl2, Clspn, Ak2, Nfkb1, Tob2, Alkbh1, Rmnd5a, Prdm2, Rwdd4a, Cry2, Sec24d, Map4k4, Snrpa, Mlxip, Tasor2, Dpp8, Mmp16, Mettl9, Pign, Mcur1, Sp1,
Fam168b, Prmt5, Minpp1, Naa25, Gli3, Mbtps1, Mphosph8, Tmem223, Slc7a1, Rbsn, Slc25a37, Nkapd1, Yars1, C2cd2l, Lsg1, Sgtb, Mapkapk5, Zfp639, Cx3cl1, Bzw2, Gtf2h3, Thoc3, Braf, Smim7, Tsnax,
Tbck, Cdk5rap2, Nrdc, Mapk1ip1l, Rnd3, Wdr83, Snx9, Trp53, Mtfr1, Rere, Cln8, Wdr75, Plod2, Glg1, Loxl1, Tcf25, Eif4h, Parp6, Pola1, Clptm1l, Rnf38, Acsf3, Gabpb2, Osbpl2, Stambpl1,
Asrgl1, Tars1, Urb2, Btaf1, Tmem167, Wasf2, Adar, Mpv17l, Virma, Stard5, Erlin1, Slc25a51, Bahcc1, Usp24, Zc3h18, Wdr43, Proser1, Csnk2a2, Rragc, Nol8, Eps15, Arhgef2, Dnaja2, Ccnh, Cachd1,
Orc6, Nhlrc3, Rbm12b1, Ccdc127, Anapc7, Ric8a, Mideas, Rxrb, Il13ra1, Jak2, Irx1, Dpf2, Imp4, Ppp2r2a, Snx18, Prmt7, Bcat1, Scmh1, Wdr59, Gphn, Nfkbia, Tmem161a, Rab24, E2f3, Cdk10,
Mtrr, Mief1, Rpl9, Trim35, Uimc1, M6pr, Eif3d, Dtl, Inpp4b, Ddx39a, Cers2, Hebp1, Ncbp1, Gypc, Mmp2, Daglb, Wbp11, Nudt5, Btg1, Pdzd8, Yeats2, Pdk1, Angptl2, Rpp25l, Zfp148,
Trmt10c, Nup153, Rab39b, Nsd3, Macroh2a1, Eya3, Smc4, Cryzl1, Ppp2r5e, Arf4, Slc11a2, Wwp2, Cdkn2c, Tbpl1, Cyb5b, Prpsap2, Spen, Gnl3, Robo1, Gsk3b, Rps28, Cenpk, Dbr1, Prep, Nkiras2,
Hapln4, Hdgf, Ifnar2, Rnf4, Kctd20, Grem2, Fibin, Usp4, Sphk2, Chd1, Bche, Dnttip2, Abhd5, Rfesd, Endov, Psmd5, Armcx4, Hhipl1, Cmss1, Usp37, Ier3, Peli2, Pitpnb, Hapstr1, Cops8,
Atf6, Adamts14, Cep104, Polr3d, Pgk1, Zranb2, Micu3, Klf7, Dld, Chmp5, Tef, Wwp1, Skp2, Nsd2, Msl2, Imp3, Crtc2, Pnrc2, Polr2c, Sertad2, Fsaf1, Wdr5, Mcm3, Kif13a, Gpat4,
Hmga1, Rspo2, Zbtb10, Arl6ip5, Asns, Mrs2, Tgfbr3, Lsm8, Rb1, Clcn3, Zbed4, Uck1, Rars2, Thrap3, Arrdc3, Mecr, Lgals3, Arl15, Slc7a6os, Tmem222, Klhdc2, Atf4, Ube2w, Atm, Cldnd1,
Hgh1, Kirrel1, Zdhhc3, Calr, Htra1, Pdcd11, Il6st, Arhgap29, Thyn1, Sae1, Ubtf, Actr3, Tom1l2, Rbm4, Dnph1, Lurap1l, Desi1, Chtop, Angptl6, Dclk1, Cyp7b1, Gnpat, Nol11, Gnao1, Dcn,
Phf3, Atp8a1, Cep85, Elp6, Eef1g, Zdhhc9, Ythdf2, Mbd2, Usf3, Arl2bp, Efcab14, Adprh, Hinfp, Mb21d2, Grb2, Nedd8, Gpt2, Selenof, Ivns1abp, Vegfc, Las1l, Cap1, Ppp3ca, Tm9sf2, Adgrl2,
Prps1, Rad17, Slc35g1, Bbs4, Natd1, Shmt1, Irf2bp2, Tnip1, Tnpo1, Ube2j1, Ice2, Ube3c, Adamts12, Anapc16, Prrx1, Apobr, Ndufa13, Ogfod1, Psmc5, Zhx1, Tent4b, Rora, Rpl35a, Utp25, Noc2l,
Rps27a, Rad9a, Slc71a2, Irx2, Amfr, Rsl24d1, Zc3h6, Tab1, Dimt1, Rps25, Trmt6, Prpf4b, Gcsh, Champ1, Mast4, Eif5b, Cp, Ranbp10, Usp39, Ubap2, Nfxl1, Trib3, Glud1, Ss18l2, Mrpl13,
Prpf38a, Adpgk, Cmip, Anp32b, Polr2h, Ndnf, Catsper2, Aldh1l2, Rpp14, Upf1, Lyrm4, Cnot1, Chac1, Cyld, Sestd1, Surf2, Vps37c, Wipf1, Psmd7, Scamp1, Resf1, Mphosph10, Erp44, Eif5a, Tsr1,
Pes1, Vegfa, Nob1, Myc, Ahr, Mtr, Atf7, Aars1, Chka, Lpcat1, Tnfaip2, Sash1, Fosl1, Brwd1, Ajuba, Obi1, Utp14a, S100pbp, Atxn1, Mreg, Ybx3, Inip, Zbtb40, Ash1l, Serpine1,
Zyg11b, Kdm5a, Dnajb12, Crebbp, Ccnl2, Mms22l, Abcf3, Bend4, Fbxl2, Dcun1d2, Lsm14a, Larp4b, Alpk1, Gtpbp1, Cfap20, Cdk13, Mrpl35, Phactr4, Srek1, Dgcr2, Bicral, Cdkn2aip, Pabpn1, Ube2r2, Rprd2,
Traf2, Nop58, Ank2, Armc1, Fam193b, Tfrc, Foxo1, Ifrd1, Ddx21, Fbn1, Gpr137b, Stil, Rhobtb3, Senp5, Mrtfa, Smad7, Rap1gds1, Trmt13, Ubp1, Tbx18, Ftsj3, Parg, Ccdc25, Wdr3, Surf6,
Gins3, App, Sntb2, Col5a2, Cdc45, Pptc7, Nfyb, Sdad1, Cebpg, Lrig1, Mfhas1, Eif4b, Lpin1, Sfpq, Pfn2, Tcf12, Armcx2, Carmil1, Eif4a3, Med8, Pus3, Heatr3, Runx3, Ap1g1, Foxn3,
Pla2g12a, Tma16, Ncam1, Vps4b, Coq9, Trps1, Cnbp, Rcor1, Col2a1, Dip2c, Ccdc124, Gins4, Eri3, Gramd1b, Miga1, Gtf2h1, Cul5, Mlkl, Tdp2, Tspan11, Hspbap1, Mknk1, Parp8, Arhgef11, H2aj,
Odc1, Vps13d, Tsr2, Mark2, Wrnip1, Zeb2, Mdn1, Dkc1, Myo1b, Pcdh19, Abitram, Raf1, Birc2, Nif3l1, Tfap4, Xpo5, Cherp, Ccdc47, Ostf1, Pmm2, Sbno1, Slc38a1, Per1, Fam219b, Ybx1,
Atg14, Gar1, Myo10, Pafah1b2, Brix1, Ier2, Fxr1, Hnrnpr, Tnrc6c, Slit2, Dhx38, Senp6, Rrs1, Plaa, Tent2, Polr3h, Arcn1, Nfe2l1, Tut4, Naa15, Hyou1, Mrpl50, Pacc1, Clns1a, Lgals8,
Dnajb4, Prrc2c, Fam162a, Brd1, Gpbp1, Ube4b, Rad23b, Pik3cb, Afg2a, Rngtt, Ice1, Prune2, Akna, Utp4, Lemd3, Mapk1, Smg5, Pkn2, Prkaa2, Cited2, Vldlr, Syt7, Fam110c, Leprotl1, Naa16,
Slc16a10, Zfp280d, Creb5, Farsb, Rela, Zfp706, Snip1, Sf3a1, Top2b, Ap2m1, Gart, Rbpj, Cth, Arhgap33, Rrp12, Txn2, Mterf3, Taf5l, Stk24, Wapl, Nfib, Dnaja3, Tgs1, Dcun1d5, Eif4e2,
Mthfd2, Tor1aip2, Dvl1, Phf19, Lrch3, Rhbdd1, Ccdc50, Errfi1, Cept1, Lama4, Gxylt2, Cblb, Slc72a1, Gpbp1l1, Snx33, Dnajc9, Rbfox2, Layn, Nsa2, Foxc1, Sox2, Kars1, Ttc23, Srrm1, Nop2,
Arih1, Psmc2, Nrip2, Il17ra, Dock7, Dnajb6, Eif4g3, Nr2c1, Napb, Trim27, Rgs2, Ppp1r15b, Fbn2, Gpr176, Kctd9, Slc1a5, Pdxk, Zdhhc6, Zfyve16, Sox4, Itgb5, Bcar3, Carhsp1, Oga, Osgin2,
Mcm5, Ciart, Eif4e, Tmem234, Ddit3, Morc3, Rnd1, Dcaf10, Vamp4, Gatad2a, Khnyn, Crkl, Mrpl49, Ccdc137, Etv3, Bdp1, Eloc, Cdc42se1, Ipo11, Kpna1, Banp, Tomm5, Rps24, Smad5, Sobp,
Ints11, Mtbp, Ttpa, Tstd2, Toe1, Zfp91, Creb1, Sugp2, Prelid1, Rpl36a, Irx5, Rcl1, Bltp1, Msl3, Ppp2cb, Dcaf12, Dhx36, Mpc1, Agtpbp1, Tex30, Gmps, Repin1, Cspg4, Dnajc11, Anks3,
Rer1, Bcl11b, Vcpip1, Ttc4, Rbm6, Hipk1, Skic3, Fmnl2, Nsun2, Rpl4, Dcbld2, Taf13, Atf3, Pik3r1, Sec22b, Slc19a2, Trappc4, Serpine2, Zmiz1, Gspt1, Itpr2, Map3k3, Ndfip2, Ppic, Psmg4,
Hdac4, Mettl13, Rnf220, Tmem70, Bcl7b, Setd7, Auh, Tmem60, Coq3, Myg1, Sfmbt2, Nvl, Tnks2, Cct6a, Ripk3, Pdpr, Prkar2a, Eloa, Cog8, Slc38a2, Hmbox1, Bcl2l2, Urb1, Pycr1, Wdr77,
Cct3, Rev1, Nat10, Lhfpl2, Metap1, Yju2b, Smarcc1, Tfb2m, Ttc39c, Snrnp35, Cyb5r1, Rpl32, Arnt, Bysl, Zdhhc7, Nab1, Mios, Fbxo8, Pcm1, Steap4, KIAA1614, Plekha3, Junb, Ubxn7, Abcb1b,
Fbxw11, Ngdn, Msx1, Arid4b, Ago3, Ferry3, Bag5, Sfmbt1, Eef1d, Setd5, Msh3, Ppp6r3, Tram1, Ranbp1, Usp38, Glis2, Gosr2, Lsm1, Ubr4, Pgam1, Smu1, Nop10, Emc3, Mapk8, Rad54l2,
Nfil3, Rsrp1, Rcc1, Hbs1l, Vcan, Orc5, Prdx1, METTL2A, Rpa3, Slu7, Pgrmc2, Qtrt2, Mphosph6, Cab39, Syf2, Sec13, Mtf1, Zcchc7, Rbm33, Cep44, Nop14, Mrps31, Srsf4, Nsun4, Nfkbiz,
Slc20a2, Rps26, Twnk, Nol10, Bpnt1, Noazfp, Sf3a3, Cd47, Shb, Nr2f1, Mak16, Rhoj, E2f2, ZNF605, Bnip1, Cct8, H1f2, Orc2, Tmem69, Got1, Zmym4, Styx, Kitl, Cdv3, Trappc5,
Ipo9, Cmtm6, Atxn1l, Xtbd1, Tra2a, Rab11fip1, Gja1, Dgkd, Gorasp2, Cast, Colgalt1, Ankrd13c, Cetn3, ZNF292, Scoc, Faf2, Sap30, Rab23, Polr1f, Nudt21, Higd1a, Atp2a3, Snrnp40, Son, Emp2,
Rad23a, Fam120a, Plpbp, Egln1, Lman2, Poglut2, Eif4ebp1, Fndc3a, Txn1, Mark3, Foxo3, Ube2i, Zbtb20, Hivep3, Pard3, Tmco4, Cox4i1, Klf4, Afap1l2, Zfr, Srgap3, Trub1, Cdk11b, Rpl15, Ldlrad3,
Ppie, Kctd3, Snrk, Vps35, Setd2, Psmg3, Pou6f1, AU040320, Itgb1, Col1a2, Setdb1, Faf1, Ube2l3, Rfwd3, Ccnt1, Ubqln1, Slc2a1, Usp36, Smndc1, Ehbp1l1, Abcc4, Usp3, Heatr1, Mex3a, Nadk,
Eif2b3, Ctsf, Ino80d, Dhdds, Rnps1, Ptbp2, Tmbim1, Cpox, Golga7, Pigl, Arih2, Jak1, Dcp1a, Fut9, Dmtf1, Smoc1, Sfxn1, Tnks, Nol9, Hmox1, Plekhh1, Prdx5, Rgp1, Asf1a, Ddx18,
Map2k7, Sdcbp, Cdca7, Dhodh, Bop1, Nmd3, Dcun1d3, Nrn1, Blmh, Trp53rkb, Nlrc5, Tmem161b, Hnrnpc, Ascc2, Mllt11, Rigi, Ankrd11, Rab2a, Uhrf2, Ern1, Bsdc1, Tubb3, Mtdh, Wipi2, Eftud2,
E2f4, Rnf166, Cpeb4, En1, Ugcg, Atg13, Tecr, Pum3, Rcc2, Foxc2, Ptx3, Rrn3, Nacc1, Pex14, Ccar1, Fstl3, Rtraf, Rpl11, Ddit4, Sun1, Dync1li1, Atp6v0d1, Sbds, Rab5b, Ptdss1,
Rps23, Rabggtb, Slc30a5, Prxl2c, Gabarapl2, Asf1b, Traf1, Chmp4b, Hk2, Rad18, Slc20a1, Rassf1, Rnf13, Pdzd11, Spns1, Slc5a3, Wdr41, Cnep1r1, Nfx1, Nupr1, Skic8, Wdr70, Slc16a6, Elp3, Dad1,
Adh5, Ctsl, Atp11a, Smim10l1, Sec16b, Ier5, Fbxo45, Otud4, Sod3, Nr0b2, Rbm34, Neto2, Lzic, Arv1, Pa2g4, Rpl22, Pax9, Mpdz, Csrp2, Tarbp1, Bmal1, Spcs1, Sars1, Brd2, Recql4,
Entpd5, Mettl1, Otud6b, Akt1s1, Tmem245, Phc2, Lox, Itpripl2, Nfatc3, Zfp36l1, Prpf38b, Naaa, Paip2b, Fip1l1, Mcfd2, H1f0, Rnf157, Uba5, Zfp451, Gfod1, Aoc2, Tubgcp3, Dbt, Sun2, Socs2,
Iars1, Fam53c, Wdr83os, Ppan, Kdm2a, Eif1b, Med13l, Taf1a, Fam32a, Dhfr, Riok1, Zfp622, Atp7b, Hax1, Gcc1, Rps15, Taf12, Ddr2, Atad1, Camsap1, Zfp532, Ppp1r8, Ryk, Atp2a2, Slc7a11,
Rab40c, Pbrm1, Clic4, Glo1, Rnf44, Gtpbp4, Dclre1b, Necap1, Tdg, Ywhag, Gabarapl1, Nr1d1, Fam13b, Mrto4, Rpa2, Polr1b, Brdt, Sprtn, Coa5, Acsl1, Ca6, Gfra1, Cntnap1, Slc35e1, Elavl1, Acp6,
Kansl2, Smc3, Osbpl9, Spag1, Rab7, Eif1ad, Fyn, Atg9a, Klhl2, Mtnr1b, Slc39a7, Tex10, Ptp4a2, Pum1, Polr1e, Pak1ip1, Eri1, Cebpa, Chd2, Ing3, Paqr3, Slc31a1, Frg1, Baz1b, Dagla,
Rpf2, Kif2a, Tcp11l2, Tmem181a, Nlrc3, Slc7a5, Gclc, Rsl1d1, Gtpbp2, Sdf4, Ereg, Sgip1

Study: GSE125782
